Set: CRCGN013_HEPG2_24H:C23
Species: Homo sapiens
Database: Harmonizome dataset Carcinogenome Chemical Perturbation Carcinogenicity Signatures
Description: mitoxantrone 1.25 um perturbation at 24 h in HEPG2 (Carcinogenome)
Set type: small molecule perturbation
Association: gene-small molecule perturbation associations by differential expression of gene following small molecule perturbation
Measurement: gene expression by L1000 assay

Increased expression (1000):
CDPF1, ABHD4, BLCAP, TIMP2, INPP1, LRP10, P4HA2, DDB2, LCN2, H2BC12, POLD4, MCOLN1, GNAI1, H2BC21, VPS28, IGFBP3, CCDC92, MICALL1, PRKCQ, FOS, SQOR, GPC1, PPP1R13B, CCNA1, ANO10,
FOSL1, CTSL, CIAO3, EGR1, CNPY3, CPSF4, GADD45A, RRS1, NOTCH1, TESK1, H1-2, MVP, PMAIP1, ABCB6, LSR, DUSP14, TERF2IP, SOCS2, BACE2, DYRK3, EPN2, EED, DFFA, STXBP2, STX4,
TENT4A, ADGRG1, EDN1, PHLDA3, SGCB, MMP2, PIGT, TNIP1, UBE2L6, H2BC9, RPP38, KHDC4, HSPA1A, ZNF79, RIPK1, ADRB2, H2AC19, THSD1, NPDC1, EML3, GAS6, TIGAR, YJU2B, LRPAP1, GRN,
GABRE, ASCC3, RBM15B, BECN1, TOR1A, PLK3, XPC, GRB10, FOXO4, FUT1, TRIB1, SESN1, KIFBP, ULK1, DUSP6, TOMM34, IL4R, PSMB10, TGFB1I1, YPEL5, H2AC7, ITFG1, ICAM5, TMEM59, YIPF3,
UBE2Q1, MLLT11, YTHDF1, CEBPZ, FASTKD5, NIT1, PHF1, IER3, SLC12A6, HECTD3, MAP7D1, SLC27A3, NCF2, EPAS1, FOXJ3, AOPEP, CBR1, CXCR4, CGRRF1, PLA2G4A, IFNAR1, H2BC4, C2CD2L, SNAI2, BAX,
RUSC2, NAB2, TP53I3, RNF25, H2AC6, ELF4, TRIM11, KDM3A, E4F1, DDR1, CES2, TNFSF9, PTMS, HSPBAP1, DGKA, MMP24OS, SDF2, CSRNP2, CDH22, MOSPD1, MAN2B1, RBM41, SCPEP1, ACE, SCAND1,
OLFM4, CSNK1G1, NME8, ADO, ELMO3, CNIH4, TRAPPC14, OSGIN1, CAMTA2, INPPL1, TEX14, H2BC3, TDP2, ATP1B1, CTSD, SUPT5H, COL17A1, TAF1C, MSLN, HSPB1, MUC13, SHC1, CDC42EP3, LAMC2, ANKRD10,
SLC29A3, SLCO3A1, ACOT9, S100A13, ARID5B, MAD2L1BP, EMC7, ROBO3, ROM1, GDI1, KDM6B, ZBTB48, ANO1, BARX1, GFOD1, CXXC4, MAPK13, PPM1D, H2BC14, DUSP11, ZNF467, TWF2, ZNF358, NADSYN1, COL4A6,
PHF20L1, HPSE, EFNB1, FAM246A, RTF2, TCF15, KDM5A, GABARAPL1, DGKB, ORMDL2, SLC75A1, PLEC, ZNF195, ALDH7A1, GPR87, GOLT1B, ABCD1, UFM1, MAMLD1, ZNF394, ERCC5, ZBTB43, MBD1, STAMBP, CD9,
ZNF362, LAMA5, PIK3R3, MAN2C1, ZNF34, LTK, ANKRA2, PROCR, CPM, MTM1, TRAPPC6A, PPP1R10, CAVIN1, ZMAT3, KLHL21, CDIP1, FBXL12, H2BC5, ABCC10, PRKX, PARP6, GIPC1, SNAPC2, GJB5, ZBED2,
KLF5, IQSEC2, KHDC1L, RALB, NGF, IL11, PIK3CA, RIPPLY2-CYB5R4, SPSB1, TUT1, OSBPL2, ARHGAP25, TMEM212, CALCOCO1, EPHA2, NUCB1, HTRA1, SST, DNAJB2, CLK3, ROGDI, ANXA8L1, ALAS1, SIN3B, ZFP36,
ETV7, IL17RA, BTG3, SLC30A1, DPF1, ZNF557, INO80B, BPNT2, FRS3, SETD1A, CEBPE, ATP6V1H, GNL1, RNF139, HMX1, MINDY1, DNAJB5, UBQLN2, FBRS, ELP3, CLPX, ABCG1, ATF3, HOXD11, RSF1,
H1-5, TPBG, MMRN2, THSD4, JAG1, MED9, SYF2, CNPY4, INKA2, ZNF224, PORCN, MMP1, PMS2, ADGRD2, CCDC57, SERTAD3, F11R, PTPN6, LAP3, TRIM8, RGPD1, H1-4, SUPT7L, GTF2F1, MLYCD,
CAB39, ARL4C, IL1B, H2BC11, AOC1, KDM5C, FDXR, LIN37, PRPF3, LOC127933115, BEST2, MARCHF2, PTPRE, ZC3H12A, PPP1R14D, PPY, DNASE1L1, BCAP31, SRD5A2, SS18L1, IRX4, ZNF205, RTL8A, LTBP4, FTSJ3,
PRICKLE3, NFKBIL1, PRKACG, AAMDC, CCNL2, CLTCL1, RGL2, CHIT1, ZNG1A, FRS2, PRRG2, DYRK1B, EGFR, SPATA7, SOX15, SERINC3, ELL2, CDK9, DOK4, DCUN1D4, ITGAV, ZNF646, BTG2, MUC1, TACR2,
ZSCAN26, CIC, E2F2, MEF2D, MOCS3, TNPO2, SMAD3, DLL3, SLC4A1AP, SLC10A3, COL7A1, CYP27B1, ABCC1, GUCA2A, MAPK7, FABP2, PTP4A3, MICA, CAMK1D, MICAL1, CPTP, MAF, LOC102724023, GADD45G, PDLIM7,
MMP9, SOX17, SMIM40, ATP6V1B1, RASA4, ARAP3, MICALL2, DGAT1, TBC1D17, SLCO2A1, ZBED5, CARD10, GHR, TRIAP1, LTB4R, CLIP4, PPARD, ACKR3, H2AC25, APH1B, HDAC7, ANGPT2, DHX16, ST18, CEL,
SUPT6H, CCNH, PRR15L, TNFAIP8L2-SCNM1, SKIC2, LTC4S, TM4SF20, TDRD3, APOBR, RGCC, INTS3, ARHGEF17, PTPN1, MYCL, NSUN3, MEIS1, SCN3A, CKMT1A, MDM2, DRD1, FGFBP1, CYTH2, DLGAP4, FRMD4B, IPO13,
COQ9, SEMA3F, MRPL33, TSPYL2, PCDHA10, CYP4F11, CDX2, MXI1, GADD45B, MAFF, SPINT1, WASHC5, TRIM45, FBXO28, CRX, IDH3G, ELAC2, RDH14, ARFGEF1, TCP11, PRSS21, PCK1, DOHH, OPRD1, ATOSB,
DDA1, CNKSR1, MAGEA8, NDUFS5, MGRN1, PBLD, PKM, THUMPD2, PLPP1, RNF13, STOM, USB1, OXCT2, TMEM115, ASB8, ZNF75D, SLC35A3, OFD1, HBEGF, EHD2, TRIT1, GBA1, SOX2, TNFSF12, GALNS,
SH3BP5, HCFC2, SKIL, SORBS3, MAU2, ADAM30, MYLIP, BBC3, KIFC3, PERP, ID2, AEN, CIRSR, PIK3IP1, PRKCD, IL18, RCOR3, HPS6, H2AC4, PRSS50, C1QL1, WDR26, DLX5, CUEDC1, ALOX15B,
TNFSF14, VPS37C, LAMB3, ELAVL3, HABP4, PINK1, PAFAH2, GSDME, SMAD9, PELO, CST3, KLHL24, MRC1, PLXNB1, NDUFB7, IDUA, WLS, PTPRF, IER5, CYP20A1, RPS27L, CRMP1, WBP4, ZNF197, PIGG,
CFLAR, ANKRD55, STK10, RTL10, ETV6, MACO1, CCNJL, EVX1, TREM2, TPPP, MTCH1, TBC1D2, DDX27, ULBP2, DNM2, HOXD3, OSER1, HSPA1B, SSR4, EAPP, RRAGC, FGFR2, LGMN, ITM2C, GLRX,
MMAB, TRIM62, TCIRG1, TLR3, ATP5PB, GATA2, RNF186, CAVIN3, ODR4, TNFRSF12A, ADGRE5, TRPM4, SPSB3, TBXA2R, MUC2, NHLH2, UBXN1, HUNK, CRYBB1, TUT7, LPAR2, ZNF768, SCN4A, NDUFB8, KCNA2,
WDR44, CHAC1, SAFB2, DAZL, SNIP1, CDKN2B, THAP10, ZSCAN9, POMT1, PICK1, JUN, RAB21, LOC102723713, KLHL36, TSPAN3, PSMC5, TMEM140, SYNPO, SDK2, RNF44, KANK3, SLC9A7, CYP11B2, NUDT9, SCD5,
USP3, CCND2, HLX, AGRN, ERVMER34-1, LIF, ARAP1, GPRC5D, B3GNT3, FAM50A, DDX43, ZNF512B, MMP24-AS1-EDEM2, TSHZ2, BNC1, TOB1, MMP28, ZNF335, ZNF580, SPAM1, UBE2A, UNC45A, UNC13A, REG1A, MNT,
THBS3, PDCL, CCDC90B, ANGPTL4, STBD1, HAND2, NKX6-1, NDRG1, POLR1D, MAPK8, SLC26A4, GDAP1L1, ADAMDEC1, TES, SLC25A28, SMAD6, CTF1, ZFHX3, WNT11, TNK1, AMIGO2, SMAD7, MAGEA11, CCDC71, PAGE4,
BCAS2, PLCL1, CCDC28A, SMTN, ZNF35, CEBPB, KCNB1, NALF1, GNG11, AMZ2, CABYR, PNRC1, TNRC6B, DAGLA, RIN1, ZNF574, RIC8A, TDRD7, ATP6V1E1, VAMP7, ZSCAN16, SETBP1, ZNF14, ZRSR2, ZSWIM8,
ST8SIA3, JAG2, INAVA, ZFTRAF1, KCNJ5, ITGB4, ARHGEF18, REX1BD, BRDT, AGAP4, EMC3, DENND1B, FAM32A, AKAP8L, S100A5, CD2BP2, RIOK3, BAK1, SARM1, EPS8L2, PPME1, ANPEP, CBFA2T2, TMOD1, ZNF222,
KCTD17, ABCA1, TLK2, SLAMF8, LPAR3, USPL1, OBP2A, CKB, PXDC1, EDN3, PTK2, MAPK8IP3, EPHX1, EXOC1, OTUB1, H2AC11, JUP, AIRIM, S100A11, ARSA, SMURF1, CACNA1C, REG1B, VSX1, SH2D3A,
PLEKHA1, ITGA5, HPCAL4, WNT10B, LPCAT4, SERINC1, EMX2, GAA, CRK, ZMPSTE24, PEDS1, H2BC17, ZYX, KDR, POPDC2, EMSY, LUC7L, FBN2, DMTF1, SFXN3, AIFM2, EEF1B2, POLR3C, ZKSCAN2, PRLH,
S1PR2, PGAP6, ATG2A, PPP1R2C, GLI1, TGFB1, RAI2, CTNNAL1, PRAF2, PTCD2, KCNAB1, AP5Z1, BAD, CAPN1, RASAL2, CUX2, MAP1S, RIN2, SPI1, LOC124900275, HTR2C, PAOX, ELMO2, PI4K2A, ZNF10,
MOCS1, HAND1, FIS1, DRAP1, RTN2, GNG12, ALDH3A2, ADAMTSL2, HEXA, IER2, ZNF821, GBX2, PLCH2, HSPG2, RNF113A, GPR161, NAA60, LDOC1, CD52, CALCRL, TRIM22, INPP5K, MZF1, MEGF6, HOXD10,
TSC22D3, SNAP29, ADRM1, ZNF12, NXPH4, BAG6, AMN, WDR73, CHRNA10, CSF3, VPS16, PPP1R13L, TSC2, HGS, PRKD2, GJA8, IDS, NECTIN2, MYH9, SHCBP1L, PRKCI, GFI1, ZBTB17, RHBDF1, ZNF7,
MCCC1, SPATA20, TEX11, TNFRSF10B, LEMD3, SPANXB1, TUFT1, MED15, ALX3, MECP2, GCG, GNAT1, STYK1, GMPR, FAM110D, PRKAG2, AMPD2, PLD3, METTL25B, CLCA1, CCNT1, GPR3, UBTD1, DCSTAMP, ANAPC2,
CLEC1B, PBXIP1, NAA35, GSTA3, TEX2, FILIP1L, CHMP5, ZNF223, LYN, GALR1, RPL10A, DUSP7, RALGDS, ATP6V0B, MTMR1, HSD3B2, VAV1, EXD3, SDC4, TLE6, ANXA11, OBP2B, FOLR3, HOXD9, ARSD,
FFAR3, AIPL1, PLEKHG3, TRIM49D2, RCBTB2, OPLAH, TULP2, SLC30A4, FKBP6, TAX1BP3, SNRNP70, SLC28A3, GABRB3, HCFC1R1, LRIG2, NKX2-1, CLCA4, H4C15, LSG1, TMBIM1, VPS9D1, TNS1, ARF3, WNT4, ZDHHC17,
KRT8, ZNF440, ELL, DCUN1D2, EIF6, PTHLH, GPR153, WIZ, TEAD3, ASB7, NOTCH4, MYLK, CA4, MITF, FLT1, GPR12, HEATR6, TCN2, KLHL20, RTL8C, SRRM2, ARNT2, TRIM68, MIDEAS, UBE2W,
SART1, PGK2, ZNF337, WFDC2, ARMCX5-GPRASP2, ZNF322, HPCAL1, FOXF1, SLC4A5, NAGLU, CNOT4, MYOG, MSR1, PLP2, RNF122, KLK11, BICRA, CCNB1IP1, SHB, EDN2, DERL1, TCP11L1, PCDH8, GHSR, SMIM29,
GPN2, SCNN1A, RPGRIP1, IGF1R, PTK2B, SAMD14, HHLA2, DUX4, TM6SF1, RABGGTA, RB1CC1, MECOM, ZNF235, DOLK, UGGT2, PDE1B, VEZT, CDK5RAP1, SMPDL3B, TAF7L, DMPK, DUSP21, NINJ1, RND3, BHLHE41

Decreased expression (686):
ETFB, PYCR1, CDC20, MELK, LBR, PLK1, PSMG1, HMGA2, MYC, B4GAT1, PCBD1, EIF4EBP1, CCNA2, PCCB, MYBL2, STMN1, RPIA, UBE2C, POLE2, FGFR4, HEATR1, NT5DC2, CDK4, PGM1, PARP1,
SLC25A13, TOP2A, PSRC1, SUV39H1, ENOPH1, FABP5, HACD3, ZW10, TCTN1, CASP7, HMGCS1, BIRC5, PCNA, POLR1A, AKR7A2, LPGAT1, AARS1, PCK2, PYGL, TCERG1, TLCD3A, SLC5A6, CHEK1, CNDP2, CHEK2,
RFC2, POLR2I, UGDH, PAFAH1B3, LSM6, G3BP1, LOC124907782, CDKN1B, PAICS, PHGDH, STUB1, TATDN2, PLEKHJ1, MRPL12, ICAM3, YKT6, ERO1A, PECR, LAGE3, TIMM9, DCK, LDHD, GFUS, EPRS1, ISOC1,
GET1, SOAT2, FDFT1, CEBPA, HS2ST1, TMEM97, MSH6, TRIB3, MIS18A, TOP2B, AURKB, TRAPPC3, KIF14, NUP85, C5, EPB41L2, DLGAP5, SLC35F2, GINS2, TIMELESS, ACOD1, DAZAP1, MCM5, DCTD, NCK2,
KIF15, ELAVL1, ALDOC, PHKB, CDK1, USP6NL, PDS5A, AZGP1, ANXA7, NIPSNAP1, BLMH, SAA4, NPC1, S100B, CLIC4, UROS, LMNB1, MCM3, PKIG, DAG1, TRAK2, U2SURP, UNG, KIF4A, ERBB3,
GCSH, CDC6, AHSG, MTA1, HMMR, ITGAE, CCT6A, ASGR1, DHFR, NUP93, APOH, ANAPC1, SPC25, DNMT1, PSAT1, TFDP1, WDR18, MRPS30, ASF1B, SERPINC1, RUVBL1, VASH2, PFAS, XPOT, PSMA3,
SNRPA, NENF, GMDS, NUP43, ANGPTL8, NNT, PTP4A2, MAP3K4, MTHFD1, ALG6, CENPA, FBXO5, MAP4K4, HADH, CHAF1B, DNMT3B, USP1, MRPL19, TPX2, TMED10, TMPO, RPS4Y1, INHBE, ITIH2, MCM10,
VRK2, LRRC20, TEDC2, SERPIND1, PSME1, HMGCR, CPB2, MRPL3, IFRD2, RBM14-RBM4, TMEM123, SRMS, CADPS2, SLC2A10, LYPLA1, NCAPH, CDCA3, SLC27A5, XPO1, MSH2, POLA1, SHMT2, TM9SF3, SRSF9, SERPINF1,
SERPINA7, RGN, COL6A3, CHAF1A, SEPHS1, CCNB2, CDT1, PTGES3, SLC7A5, TFB1M, NUP210, GLOD4, TMEM109, FEN1, COPZ1, SRSF3, IDE, ANAPC5, NUCKS1, UTP20, AGMAT, SLC37A4, APOA2, AMBP, SKA1,
NAV3, DTYMK, TPM1, KIF11, CDKN3, MAGOHB, UXT, MPZL1, TBC1D16, DCPS, NUP37, PDIA5, DONSON, UCHL5, CDC25B, TRMT5, CAMKK2, R3HDM2, NCAPG2, TRIP13, ABCE1, ANKRD27, PPIP5K2, ASPSCR1, HNRNPA3,
SMCO4, COQ3, PEBP1, ARHGEF10L, PAXIP1, KIF18B, HAT1, PRUNE1, PXMP2, UBE2NL, INCENP, NCAPD2, QPRT, MCM6, OIP5, IBTK, FYN, EVL, TXNDC5, DEK, SCCPDH, BRCA1, CENPX, ERH, FBXO11,
POLK, SIAH2, LYZ, SMARCC1, SLC25A10, SHCBP1, LOC102724560, MAD2L1, ICMT, MRPS2, CLTC, HNRNPA2B1, RBBP4, LSM2, DEPDC1, MCUR1, VDAC1, CRTAP, COPS7A, NMI, ASNS, SNX10, FZD7, CRELD2, ARHGAP19,
SULT2A1, SERPINA10, MYBPC1, YARS1, SKIC8, RITA1, RFC4, XYLT1, CTBP1, GMFB, POLA2, PUM2, SPDL1, PPP1CC, SORD, CHPT1, GTF2E2, TDP1, THAP11, ANKRD17, RSU1, PBK, APOC3, PHKA1, VGLL4,
EXOSC9, MARCKSL1, MLLT10, PCDHGA3, NEK4, ADCY7, TTK, VRK1, TK1, HEATR3, USP7, GALK1, TACC3, MBL2, PLK4, GLDC, XPNPEP1, FBF1, MCM4, ABCD3, SLC2A2, TBC1D5, MUC7, CDC7, FIRRM,
MRPS16, FOXM1, SNRNP25, ANXA6, GOLGA3, AK4, DBF4, ABL1, AKR1D1, TRIL, ITIH3, SNRPF, GCAT, PUS1, LARP1, HSPE1, STYXL1, AMDHD2, DCXR, APOM, ZWINT, RFC3, PRKDC, ASPM, RTRAF,
IQSEC1, TMEM267, PPM1H, STAP2, RABGAP1L, TUBG1, UBR7, SELL, EPS15, GDPD5, TNNC1, LANCL1, GMPPA, TTF2, HMGN1, HSPD1, AKR1B10, TF, AURKA, PAH, AACS, PSPH, GAS2, HDAC1, SERP1,
SLC25A40, CCT7, MDN1, NASP, SRSF2, AHSA1, ZNF106, MCM7, PLP1, RRP1B, PHLPP1, BPNT1, STOML2, CERS1, CX3CR1, GPC3, DHX29, WDR7, DHRS2, ACOT2, ORM2, RIOX1, LTF, SERPINA6, NDC1,
NEIL3, YWHAH, TYR, HMGB2, FKBP3, DCP2, SOX10, ASAH1, ALDH18A1, SCARB1, NR1H4, SATB1, HNRNPR, DTL, LARS2, DBR1, RFC5, EMC9, FAHD2A, SEC23IP, ELOVL2, TIA1, CHI3L2, PTBP1, ZNF83,
GAMT, PRC1, POLD1, SEC61A1, IFT81, PCDHB11, PARPBP, VCAM1, PROS1, LOC128031832, MTHFD2, NHP2, BUB1, SEH1L, TBC1D4, DCLRE1A, NAE1, TRIM9, IMPA2, TCP1, LSM4, TIMM13, SOBP, APTX, BCL7B,
PCOLCE, CEP83, SYTL3, BTN3A2, PSMC6, SLC43A1, F7, SNX5, APOB, RNASE4, KDM1A, BCLAF1, PACSIN2, ELF5, TIPIN, DENND2D, RPN1, CERK, HDAC3, ZMYM4, HBG1, PPIH, GNE, BLM, TMA16,
DIP2C, NEK2, AQP5, SAE1, LMAN1, DCPH1, CDK2, ATP11B, HDAC2, SLC6A1, EIF4E, PUS7, GPHN, TIMCC, SUMO4, DYNLL1, ACOX2, CBX3, COMMD10, NUDT3, GYG2, MYO10, DNPH1, POP5, MAGED1,
ATXN10, NUS1, ELP4, IPO7, IFT56, PMPCA, RNGTT, PRPF39, PGAP2, NPM3, STATH, RAB7A, BCL7A, NUP133, CHL1, CDC23, HSD17B10, PGAM4, GNG3, SELE, PFKL, IGFBP1, LSM7, RHOT1, WRAP53,
PLIN2, ADAM10, RAB15, RTN3, GFPT1, CENPS-CORT, ATP7B, NFIL3, NME4, TUBB, NSD2, FAM216A, METTL9, MKRN2, CAMKMT, GDI2, PSIP1, SPDEF, RUVBL2, ARL5A, IFITM2, CD36, THYN1, XRCC6, SLC19A1,
MPHOSPH9, LSM5, HNRNPM, GLRX5, LARS1, ACTA1, GART, WASF3, WDHD1, ASGR2, NR2F1, UBE2L3, PIGN, MRPL23, SEC13, CDCA8, CCNB1, CZIB, RFWD3, UBE3B, STIL, DPYD, E2F5, SORL1, QDPR,
ENO1, DDX46, NOC3L, GTF2H5, RRM1, DNAJC9, RBM3, EXOC5, WEE1, HNRNPF, RACGAP1, SERBP1, RIOX2, ABCG5, ZNF236, NID2, EML4, SELENOF, ANP32E, JPT1, TTC27, SERPINA3, HELLS, FCF1, VCAN,
DUT, MOCS2, GPX4, NUCB2, UBA2, MLANA, PLOD1, VPS26C, POLD2, CER1, PDK3, LOC102723996, ENTR1, PLCXD1, TTC3, ALDH8A1, F9, NFYB, MAP3K8, MPC1, TMX1, SMARCD2, AFG3L2, XPO6, WWOX,
KDELR3, GINS1, EIF4H, MTG1, PRDX1, DSCC1, ECT2, NECTIN4, AGXT, YIF1A, CPVL, ADH6, MRS2, FGA, GABPA, HMGN2, SNN, CSNK1G2, UBP1, ERCC6L, LRBA, MIA, COL3A1, NUDCD3, POLR3K,
DLAT, FN3KRP, KCNK12, POLR3G, CCP110, NCAPD3, GGCT, ITGB3BP, KTN1, CPOX, ARL6IP4
